Organism: Rattus norvegicus
Source: Enrichr library TG GATES 2020
Set type: genes differentially expressed in rat or human cells and tissues after a compound
Resource: https://toxico.nibiohn.go.jp/english/

Genes (125):
- Ubtd2 (ubiquitin domain containing 2)
- Pou2f2 (POU class 2 homeobox 2)
- Shld2 (shieldin complex subunit 2)
- Zscan5b (zinc finger and SCAN domain containing 5B)
- Drc3 (dynein regulatory complex subunit 3)
- Mmp24 (matrix metallopeptidase 24)
- Pdp2 (pyruvate dehydrogenase phosphatase catalytic subunit 2)
- Akap5 (A-kinase anchoring protein 5)
- Scrn1 (secernin 1)
- Fbxl17l1 (F-box and leucine-rich repeat protein 17 like 1)
- Chn2 (chimerin 2)
- LOC100909928 (uncharacterized LOC100909928)
- Wasf1 (WASP family member 1)
- GM20498
- Ctr9 (CTR9 component of Paf1/RNA polymerase II complex)
- Cirbp (cold inducible RNA binding protein)
- Crym (crystallin, mu)
- Adipor2 (adiponectin receptor 2)
- Slc28a2 (solute carrier family 28 member 2)
- Znrf1 (zinc and ring finger 1)
- Tet3 (tet methylcytosine dioxygenase 3)
- Epb41 (erythrocyte membrane protein band 4.1)
- Plod1 (procollagen-lysine, 2-oxoglutarate 5-dioxygenase 1)
- Srxn1 (sulfiredoxin 1)
- Rnf170 (ring finger protein 170)
- LOC102546432
- Ptgfr (prostaglandin F receptor)
- Mks1 (MKS transition zone complex subunit 1)
- Gpt2 (glutamic--pyruvic transaminase 2)
- Cped1 (cadherin-like and PC-esterase domain containing 1)
- Fn3k (fructosamine 3 kinase)
- Pik3r1 (phosphoinositide-3-kinase regulatory subunit 1)
- Enc1 (ectodermal-neural cortex 1)
- Aspa (aspartoacylase)
- Sltm (SAFB-like, transcription modulator)
- Chac1 (ChaC glutathione-specific gamma-glutamylcyclotransferase 1)
- Ocln (occludin)
- G0s2 (G0/G1switch 2)
- Gask1b (golgi associated kinase 1B)
- Nr1i3 (nuclear receptor subfamily 1, group I, member 3)
- Akr1c12 (aldo-keto reductase family 1, member C12)
- Ddx17 (DEAD-box helicase 17)
- LOC102554026 (uncharacterized LOC102554026)
- LOC100909739 (uncharacterized LOC100909739)
- Igfbp1 (insulin-like growth factor binding protein 1)
- Ednra (endothelin receptor type A)
- Pigh (phosphatidylinositol glycan anchor biosynthesis, class H)
- Fzd1 (frizzled class receptor 1)
- Ctxn2 (cortexin 2)
- Hhex (hematopoietically expressed homeobox)
- Hecw2 (HECT, C2 and WW domain containing E3 ubiquitin protein ligase 2)
- Lrsam1 (leucine rich repeat and sterile alpha motif containing 1)
- Odf2l (outer dense fiber of sperm tails 2-like)
- Nr0b2 (nuclear receptor subfamily 0, group B, member 2)
- Acsm5 (acyl-CoA synthetase medium-chain family member 5)
- Arhgef9 (Cdc42 guanine nucleotide exchange factor 9)
- Mfhas1 (multifunctional ROCO family signaling regulator 1)
- LOC102550246 (uncharacterized LOC102550246)
- Topbp1 (DNA topoisomerase II binding protein 1)
- Slc43a2 (solute carrier family 43 member 2)
- Usp9x (ubiquitin specific peptidase 9, X-linked)
- Fam89a (family with sequence similarity 89, member A)
- Ccdc25 (coiled-coil domain containing 25)
- Frmd4b (FERM domain containing 4B)
- Zng1a (Zn regulated GTPase metalloprotein activator 1A)
- Tmem86a (transmembrane protein 86A)
- Vps37b (VPS37B subunit of ESCRT-I)
- Oxct1 (3-oxoacid CoA transferase 1)
- Arl4d (ARF like GTPase 4D)
- Hykk (hydroxylysine kinase)
- Rdx (radixin)
- Mbp (myelin basic protein)
- Mical2 (microtubule associated monooxygenase, calponin and LIM domain containing 2)
- Akr7a3 (aldo-keto reductase family 7 member A3)
- Glyatl2 (glycine-N-acyltransferase-like 2)
- Fxyd2 (FXYD domain-containing ion transport regulator 2)
- Extl1 (exostosin-like glycosyltransferase 1)
- Acmsd (aminocarboxymuconate semialdehyde decarboxylase)
- Sgtb (small glutamine rich tetratricopeptide repeat co-chaperone beta)
- Gpt (glutamic--pyruvic transaminase)
- Zc3h8 (zinc finger CCCH type containing 8)
- Macir (macrophage immunometabolism regulator)
- Rars2 (arginyl-tRNA synthetase 2, mitochondrial)
- Cebpz (CCAAT/enhancer binding protein zeta)
- Acyp1 (acylphosphatase 1)
- Pf4 (platelet factor 4)
- Kcnj5 (potassium inwardly-rectifying channel, subfamily J, member 5)
- Ablim3 (actin binding LIM protein family, member 3)
- Myh7b (myosin heavy chain 7B)
- Klf4 (KLF transcription factor 4)
- Det1 (DET1 partner of COP1 E3 ubiquitin ligase)
- Lysmd4 (LysM domain containing 4)
- Dpy19l4 (dpy-19 like 4)
- Myo7b (myosin VIIb)
- Hnrnpu (heterogeneous nuclear ribonucleoprotein U)
- Ly75 (lymphocyte antigen 75)
- C2h4orf46 (similar to human chromosome 4 open reading frame 46)
- Als2cl (ALS2 C-terminal like)
- Popdc2 (popeye domain cAMP effector 2)
- Armc9 (armadillo repeat containing 9)
- Kctd6 (potassium channel tetramerization domain containing 6)
- Foxa1 (forkhead box A1)
- Fan1 (FANCD2 and FANCI associated nuclease 1)
- Slc39a6 (solute carrier family 39 member 6)
- Rbm18 (RNA binding motif protein 18)
- Zswim8 (zinc finger, SWIM-type containing 8)
- Etfbkmt (electron transfer flavoprotein subunit beta lysine methyltransferase)
- Arnt2 (aryl hydrocarbon receptor nuclear translocator 2)
- Aldh1a7 (aldehyde dehydrogenase family 1, subfamily A7)
- Gna15 (G protein subunit alpha 15)
- Retsat (retinol saturase)
- Ankrd33b (ankyrin repeat domain 33B)
- Gper1 (G protein-coupled estrogen receptor 1)
- Palmd (palmdelphin)
- Dzip3 (DAZ interacting zinc finger protein 3)
- Galnt4 (polypeptide N-acetylgalactosaminyltransferase 4)
- Per2 (period circadian regulator 2)
- Egr1 (early growth response 1)
- Otud1 (OTU deubiquitinase 1)
- Bcl6b (BCL6B, transcription repressor)
- Stx2 (syntaxin 2)
- Ubash3a (ubiquitin associated and SH3 domain containing, A)
- Onecut1 (one cut homeobox 1)
- Reep6 (receptor accessory protein 6)
- Vps33a (VPS33A core subunit of CORVET and HOPS complexes)

Gene list: 3hr sulindac
